Gene list: CPC006 HCC515 6H-phorbol-12-myristate-13-acetate (pma)-10.0
Species: Homo sapiens
Database: Enrichr library LINCS L1000 Chem Pert
Set type: genes differentially expressed after treatment with a drug or compound
Resource: https://clue.io/

Up-regulated or higher (192):
AAGAB AASS ABCA4 ABCA5 ACTG1 ADCYAP1 AGO2 AKR1B1 ALDH3A1 ALX3 ANKRA2 AP2S1 APOE AQP1 ARHGAP19 ARHGAP28 ARHGAP35 ARHGEF3 ARID5B ARRB2 ASIC2 ASXL2 ATF4 ATP11A ATP1A1
ATP2B1 ATP2C1 ATP5F1D ATXN10 ATXN2L AURKA AVPR1A B4GALT4 BAZ2A BCKDK BCL10 BCL11B BCL2L10 BCL6 BCLAF1 BCR BDH2 BHLHE40 BIRC2 BLVRB BMP10 BRS3 C1QA C2orf68 CACNG5
CAMK1G CAPG CAPRIN1 CARMIL1 CCDC106 CCDC22 CCL19 CCL5 CCND1 CCR9 CDC40 CDH15 CEP72 CEP85 CFH CHMP1B CHMP6 CHP2 CHRNA9 CLCN4 CLDN15 CLDN7 CLEC4A CLEC4M CLN8
CNMD CNPY2 COL1A1 COPZ2 CPD CST8 CTBP2 DAZAP2 DBH DCAF11 DDX18 DEXI DHRS7 DICER1 DIPK2B DKK3 DLEC1 DNAI2 DPM2 DPYSL3 EDEM3 EFR3B EHMT1 EIF4E EIF4E2
EIF4EBP2 ELAVL1 EMC7 EN1 EN2 ENDOU EPB41L3 EPHA3 ERAP1 ESD ESR1 EZH2 FAM149B1 FBXL12 FDFT1 FERRY3 FFAR2 G6PC2 GABRB3 GBX2 GINS4 GLUL GMCL1 GSDME GTF2H3
GTF3C2 HAGH HAUS5 HCFC2 HCRT HEBP1 HFE HKDC1 HLF HNF4A HNF4G HNRNPAB HOXA1 HSD17B11 HTR5A ILK ITIH3 IVNS1ABP JPT2 KANSL2 KCNJ12 KIF2C KIF5C KLHL21 LAMB4
LAP3 MAGEB2 MCM3 MYO10 NABP1 NALF1 NFATC3 NOS3 NOSIP NUDT7 OAT PHKB PMM2 PPARG PRKAG2 PRPF18 PTK2B RAB5A RAC2 RAD51C RAP1GAP REEP5 RUVBL1 SH3BP5 SIRT3
SPAG7 SYK SYNGR3 SZRD1 TAF4 TALDO1 TANC2 TFAP2A TMCO1 TP53 TSPAN3 UBE2C UTP14A WSB1 XRCC4 ZC3H7B ZNF148

Down-regulated or lower (77):
- ABCC8 (ATP binding cassette subfamily C member 8)
- ABCE1 (ATP binding cassette subfamily E member 1)
- ADAM18 (ADAM metallopeptidase domain 18)
- ADI1 (acireductone dioxygenase 1)
- AGGF1 (angiogenic factor with G-patch and FHA domains 1)
- AKR1C1 (aldo-keto reductase family 1 member C1)
- ARFGAP1 (ARF GTPase activating protein 1)
- ATP5MG (ATP synthase membrane subunit g)
- BEX4 (brain expressed X-linked 4)
- BLNK (B cell linker)
- BLOC1S1 (biogenesis of lysosomal organelles complex 1 subunit 1)
- BMAL1 (basic helix-loop-helix ARNT like 1)
- BRD3OS (BRD3 opposite strand)
- BTF3P11 (basic transcription factor 3 pseudogene 11)
- C6orf62 (chromosome 6 open reading frame 62)
- CACNA1I (calcium voltage-gated channel subunit alpha1 I)
- CCNK (cyclin K)
- CDH2 (cadherin 2)
- CEP135 (centrosomal protein 135)
- CHST3 (carbohydrate sulfotransferase 3)
- CNOT4 (CCR4-NOT transcription complex subunit 4)
- COPB2 (coat protein complex I subunit beta 2)
- COPS7B (COP9 signalosome subunit 7B)
- COPS8 (COP9 signalosome subunit 8)
- CRB1 (crumbs cell polarity complex component 1)
- CRK (CRK proto-oncogene, adaptor protein)
- CTDSP1 (CTD small phosphatase 1)
- DAXX (death domain associated protein)
- DDX19A (DEAD-box helicase 19A)
- DNASE2 (deoxyribonuclease 2, lysosomal)
- EPB41L1 (erythrocyte membrane protein band 4.1 like 1)
- ETF1 (eukaryotic translation termination factor 1)
- FASTKD1 (FASTK mitochondrial RNA regulator 1)
- FRZB (frizzled related protein)
- FZD2 (frizzled class receptor 2)
- GABBR2 (gamma-aminobutyric acid type B receptor subunit 2)
- GFPT1 (glutamine--fructose-6-phosphate transaminase 1)
- GJD2 (gap junction protein delta 2)
- GLRX (glutaredoxin)
- H2AC6 (H2A clustered histone 6)
- HESX1 (HESX homeobox 1)
- HROB (homologous recombination factor with OB-fold)
- ICAM1 (intercellular adhesion molecule 1)
- IKBKE (inhibitor of nuclear factor kappa B kinase subunit epsilon)
- L1CAM (L1 cell adhesion molecule)
- NR1H2 (nuclear receptor subfamily 1 group H member 2)
- OR10J1 (olfactory receptor family 10 subfamily J member 1)
- OXCT1 (3-oxoacid CoA-transferase 1)
- PLP1 (proteolipid protein 1)
- PLSCR2 (phospholipid scramblase 2)
- PLXDC1 (plexin domain containing 1)
- PLXNA1 (plexin A1)
- PPP1R14B (protein phosphatase 1 regulatory inhibitor subunit 14B)
- PTPN21 (protein tyrosine phosphatase non-receptor type 21)
- RFPL2 (ret finger protein like 2)
- RFX1 (regulatory factor X1)
- RPL18 (ribosomal protein L18)
- RPL39L (ribosomal protein L39 like)
- RRN3 (RNA polymerase I transcription factor RRN3)
- RXYLT1 (ribitol xylosyltransferase 1)
- SIKE1 (suppressor of IKBKE 1)
- SLC22A1 (solute carrier family 22 member 1)
- SLC29A1 (solute carrier family 29 member 1 (Augustine blood group))
- SLC30A10 (solute carrier family 30 member 10)
- SLC38A7 (solute carrier family 38 member 7)
- SLC3A2 (solute carrier family 3 member 2)
- SOD2 (superoxide dismutase 2)
- SPINK2 (serine peptidase inhibitor Kazal type 2)
- SPPL2B (signal peptide peptidase like 2B)
- SQLE (squalene epoxidase)
- SRC (SRC proto-oncogene, non-receptor tyrosine kinase)
- SSTR3 (somatostatin receptor 3)
- STXBP2 (syntaxin binding protein 2)
- TEAD3 (TEA domain transcription factor 3)
- TIMM10B (translocase of inner mitochondrial membrane 10B)
- TOX4 (TOX high mobility group box family member 4)
- XPNPEP3 (X-prolyl aminopeptidase 3)
